Organism: Homo sapiens
Source: Harmonizome dataset Tahoe Therapeutics Tahoe 100M Perturbation Atlas
Set type: drug perturbation
Association: gene-drug perturbation associations by differential expression of gene following drug perturbation
Measurement: gene expression by RNA-seq

Increased expression (100):
EGFR, MCL1, SLTM, CXCL8, ENO1, MT2A, KCNMA1, PABPC1, MYH9, HSP90AA1, GRAMD1B, SOD2, CEMIP, HSP90AB1, KRT18, SMAD3, RPL19, STC1, PHLDA1, SEMA3C, RPS3, ITGA2, HSP90B1, LOC112694756, PYGL,
RPL7, LDHA, HSPA8, PCBP2, HIVEP2, GCLC, PPP1R15A, PITPNC1, APLP2, CES1, PLEC, ARIH1, RNF213, ARRDC3, NFKBIA, CSNK1A1, HNRNPA1, MACF1, EEF2, DYNC1H1, TNFAIP8, EXT1, CALM1, NFKB1, RPS12,
TOP1, LAMB3, MSN, MAP4K4, PKM, MYOF, DSPP, FAM13A, ANXA5, ITGB1, HYOU1, GAPDH, TPM3, TBC1D22A, EIF1, ETS1, TNIP1, TPI1, EEF1G, CDCP1, EIF2AK2, GOLGB1, BNIP3L, RPS8, AKAP12,
MAGEA4, SON, CUL4A, EIF4G1, ATP11A, SLC9D1, RUNX1, RPS17, HSPD1, RPS27, PRRC2C, RPS4X, DDIT4, MCTP1, BMP6, RPL37A, SPTBN1, MAP3K20, AGO2, RPL3, HUWE1, ELL2, PRKAR1A, BACE2, ERRFI1

Decreased expression (100):
PTPRM ERO1A LRP1B GPRC5A ASPH CD55 AKR1C1 PTGS2 H1-0 TMSB10 CAV1 PATJ TXNRD1 ACTG1 AHNAK EFNA5 ZMYND8 SLC7A11 EGR1 VCL NCOA3 NCOA7 PDE4D TNS3 WSB1
CSGALNACT1 INTS6 KRT7 SCD DDX17 GM2A ANKRD10 OSMR MGAT4C TBC1D8 AGR2 FBXO11 PDE8A CATSPERB HSPA5 SHANK2 PDLIM5 TRAF3 ARHGAP32 CUX1 GNAS WDR45B BRWD3 MAML3 HLA-B
NT5C2 PCED1B ST14 LGALS12 CEACAM6 NABP1 PRKCA ABCC3 RAB27B ATP1B1 NF1 BRIP1 LMO7 NRIP1 TPT1 MAML2 KCMF1 IER3 SDC4 SCEL ZBTB20 UBE2E2 CP LPP ZFAND3
FUS FNDC3B CDR2 ARID2 RIMS2 CCND1 PHLDB2 ELF2 TPTEP2-CSNK1E SMIM14 NR4A1 FBXO34 BRWD1 RIN2 LIMCH1 RPS24 ZMYM2 RBPJ CEACAM5 TMEM263 TMTC2 ETV6 TRIM56 MCU PPP3CA

Gene set: Dabrafenib_NCI-H1573
Dabrafenib perturbation in NCI-H1573 cell line (Tahoe Therapeutics)
